Gene list: Rapamycin_MIA PaCa-2
Species: Homo sapiens
Database: Harmonizome dataset Tahoe Therapeutics Tahoe 100M Perturbation Atlas
Description: Rapamycin perturbation in MIA PaCa-2 cell line (Tahoe Therapeutics)
Set type: drug perturbation
Association: gene-drug perturbation associations by differential expression of gene following drug perturbation
Measurement: gene expression by RNA-seq

Increased expression (100):
- RASSF8 (Ras association domain family member 8)
- NFAT5 (nuclear factor of activated T cells 5)
- TP63 (tumor protein p63)
- STAT1 (signal transducer and activator of transcription 1)
- ANGPTL4 (angiopoietin like 4)
- IMMP2L (inner mitochondrial membrane peptidase subunit 2)
- CAPRIN2 (caprin family member 2)
- TM4SF1 (transmembrane 4 L six family member 1)
- ZDHHC14 (zDHHC palmitoyltransferase 14)
- PLEKHA4 (pleckstrin homology domain containing A4)
- ERRFI1 (ERBB receptor feedback inhibitor 1)
- SERPINE1 (serpin family E member 1)
- RUNX1 (RUNX family transcription factor 1)
- RIGI (RNA sensor RIG-I)
- FTH1 (ferritin heavy chain 1)
- TPT1 (tumor protein, translationally-controlled 1)
- MT1X (metallothionein 1X)
- RPS12 (ribosomal protein S12)
- CADM2 (cell adhesion molecule 2)
- SEMA3A (semaphorin 3A)
- PTPN12 (protein tyrosine phosphatase non-receptor type 12)
- EIF2AK2 (eukaryotic translation initiation factor 2 alpha kinase 2)
- GBE1 (1,4-alpha-glucan branching enzyme 1)
- HDAC9 (histone deacetylase 9)
- IL1RAPL1 (interleukin 1 receptor accessory protein like 1)
- SERPINA3 (serpin family A member 3)
- SP100 (SP100 nuclear body protein)
- PLSCR1 (phospholipid scramblase 1)
- BNIP3L (BCL2 interacting protein 3 like)
- NFKBIA (NFKB inhibitor alpha)
- PYGL (glycogen phosphorylase L)
- CSMD3 (CUB and Sushi multiple domains 3)
- PARP14 (poly(ADP-ribose) polymerase family member 14)
- RPL26 (ribosomal protein L26)
- IFIT3 (interferon induced protein with tetratricopeptide repeats 3)
- PDE10A (phosphodiesterase 10A)
- APP (amyloid beta precursor protein)
- DDX60L (DExD/H-box 60 like)
- RPS3 (ribosomal protein S3)
- RPL12 (ribosomal protein L12)
- SLC4A7 (solute carrier family 4 member 7)
- HLA-E (major histocompatibility complex, class I, E)
- ARHGAP5 (Rho GTPase activating protein 5)
- RNF213 (ring finger protein 213)
- TSC22D1 (TSC22 domain family member 1)
- JUN (Jun proto-oncogene, AP-1 transcription factor subunit)
- MACF1 (microtubule actin crosslinking factor 1)
- PCDH1 (protocadherin 1)
- IFIH1 (interferon induced with helicase C domain 1)
- SLK (STE20 like kinase)
- AMPD3 (adenosine monophosphate deaminase 3)
- INPP4B (inositol polyphosphate-4-phosphatase type II B)
- OAS3 (2'-5'-oligoadenylate synthetase 3)
- RALGAPA2 (Ral GTPase activating protein catalytic subunit alpha 2)
- PPP1R15A (protein phosphatase 1 regulatory subunit 15A)
- SERPINB1 (serpin family B member 1)
- RSAD2 (radical S-adenosyl methionine domain containing 2)
- MT1E (metallothionein 1E)
- HMGA1 (high mobility group AT-hook 1)
- NDRG1 (N-myc downstream regulated 1)
- THSD4 (thrombospondin type 1 domain containing 4)
- NAMPT (nicotinamide phosphoribosyltransferase)
- PMP22 (peripheral myelin protein 22)
- TRIM56 (tripartite motif containing 56)
- BIRC3 (baculoviral IAP repeat containing 3)
- MGAT5 (alpha-1,6-mannosylglycoprotein 6-beta-N-acetylglucosaminyltransferase)
- TMTC2 (transmembrane O-mannosyltransferase targeting cadherins 2)
- EEF2 (eukaryotic translation elongation factor 2)
- VEGFA (vascular endothelial growth factor A)
- MT2A (metallothionein 2A)
- TPRG1 (tumor protein p63 regulated 1)
- DPH6 (diphthamine biosynthesis 6)
- TNS3 (tensin 3)
- ERCC1 (ERCC excision repair 1, endonuclease non-catalytic subunit)
- HOOK2 (hook microtubule tethering protein 2)
- FMNL2 (formin like 2)
- IFI6 (interferon alpha inducible protein 6)
- AGTPBP1 (ATP/GTP binding carboxypeptidase 1)
- HIVEP2 (HIVEP zinc finger 2)
- ASAP1 (ArfGAP with SH3 domain, ankyrin repeat and PH domain 1)
- PRKRIP1 (PRKR interacting protein 1)
- GYS1 (glycogen synthase 1)
- PIAS2 (protein inhibitor of activated STAT 2)
- PRKCE (protein kinase C epsilon)
- NIBAN2 (niban apoptosis regulator 2)
- SDK1 (sidekick cell adhesion molecule 1)
- CXCL8 (C-X-C motif chemokine ligand 8)
- SEC24A (SEC24 homolog A, COPII component)
- MLPH (melanophilin)
- KLF6 (KLF transcription factor 6)
- ESYT2 (extended synaptotagmin 2)
- PLIN2 (perilipin 2)
- ITGB3BP (integrin subunit beta 3 binding protein)
- GNPDA1 (glucosamine-6-phosphate deaminase 1)
- MCTP1 (multiple C2 and transmembrane domain containing 1)
- DTX3L (deltex E3 ubiquitin ligase 3L)
- P4HA1 (prolyl 4-hydroxylase subunit alpha 1)
- ARL4C (ARF like GTPase 4C)
- EMP1 (epithelial membrane protein 1)
- TANC2 (tetratricopeptide repeat, ankyrin repeat and coiled-coil containing 2)

Decreased expression (100):
- GAPDH (glyceraldehyde-3-phosphate dehydrogenase)
- PTMA (prothymosin alpha)
- HSPA5 (heat shock protein family A (Hsp70) member 5)
- HSP90B1 (heat shock protein 90 beta family member 1)
- TMSB10 (thymosin beta 10)
- POTEF (POTE ankyrin domain family member F)
- CENPF (centromere protein F)
- HSP90AA1 (heat shock protein 90 alpha family class A member 1)
- PABPC1 (poly(A) binding protein cytoplasmic 1)
- SLC38A2 (solute carrier family 38 member 2)
- SMURF2 (SMAD specific E3 ubiquitin protein ligase 2)
- TOP2A (DNA topoisomerase II alpha)
- ACTG1 (actin gamma 1)
- MKI67 (marker of proliferation Ki-67)
- GARS1 (glycyl-tRNA synthetase 1)
- FTL (ferritin light chain)
- TXNRD1 (thioredoxin reductase 1)
- SRGN (serglycin)
- SMC4 (structural maintenance of chromosomes 4)
- ZNF217 (zinc finger protein 217)
- MAP1LC3B (microtubule associated protein 1 light chain 3 beta)
- AP2B1 (adaptor related protein complex 2 subunit beta 1)
- SCD (stearoyl-CoA desaturase)
- PPP2R2A (protein phosphatase 2 regulatory subunit Balpha)
- ECT2 (epithelial cell transforming 2)
- ANLN (anillin, actin binding protein)
- PHLDB2 (pleckstrin homology like domain family B member 2)
- HDLBP (high density lipoprotein binding protein)
- HNRNPA2B1 (heterogeneous nuclear ribonucleoprotein A2/B1)
- ADGRG6 (adhesion G protein-coupled receptor G6)
- HSPD1 (heat shock protein family D (Hsp60) member 1)
- NCEH1 (neutral cholesterol ester hydrolase 1)
- YWHAZ (tyrosine 3-monooxygenase/tryptophan 5-monooxygenase activation protein zeta)
- LRPPRC (leucine rich pentatricopeptide repeat containing)
- AHNAK (AHNAK nucleoprotein)
- CKAP5 (cytoskeleton associated protein 5)
- LOC112694756 (uncharaterized LOC112694756)
- ANKRD11 (ankyrin repeat domain 11)
- CMIP (c-Maf inducing protein)
- RPL35A (ribosomal protein L35a)
- UAP1 (UDP-N-acetylglucosamine pyrophosphorylase 1)
- DYNC1H1 (dynein cytoplasmic 1 heavy chain 1)
- RBM39 (RNA binding motif protein 39)
- NUCKS1 (nuclear casein kinase and cyclin dependent kinase substrate 1)
- PRKDC (protein kinase, DNA-activated, catalytic subunit)
- DIAPH3 (diaphanous related formin 3)
- TRA2A (transformer 2 alpha homolog)
- CTNNA1 (catenin alpha 1)
- SMAD3 (SMAD family member 3)
- YBX1 (Y-box binding protein 1)
- OGA (O-GlcNAcase)
- RCOR1 (REST corepressor 1)
- RBM25 (RNA binding motif protein 25)
- KPNB1 (karyopherin subunit beta 1)
- WASF2 (WASP family member 2)
- KDM3A (lysine demethylase 3A)
- HSP90AB1 (heat shock protein 90 alpha family class B member 1)
- DCAF6 (DDB1 and CUL4 associated factor 6)
- ARL6IP1 (ARL6 interacting reticulophagy regulator 1)
- TPX2 (TPX2 microtubule nucleation factor)
- WDR45B (WD repeat domain 45B)
- ARHGAP29 (Rho GTPase activating protein 29)
- AFF4 (ALF transcription elongation factor 4)
- MARCHF6 (membrane associated ring-CH-type finger 6)
- IGF2BP2 (insulin like growth factor 2 mRNA binding protein 2)
- MARCHF7 (membrane associated ring-CH-type finger 7)
- HIVEP1 (HIVEP zinc finger 1)
- EZR (ezrin)
- TSC22D2 (TSC22 domain family member 2)
- PIK3C2A (phosphatidylinositol-4-phosphate 3-kinase catalytic subunit type 2 alpha)
- HNRNPK (heterogeneous nuclear ribonucleoprotein K)
- MAP4 (microtubule associated protein 4)
- IGF2BP3 (insulin like growth factor 2 mRNA binding protein 3)
- RPL38 (ribosomal protein L38)
- CNOT1 (CCR4-NOT transcription complex subunit 1)
- VIM (vimentin)
- VCL (vinculin)
- USP34 (ubiquitin specific peptidase 34)
- POLR2A (RNA polymerase II subunit A)
- TRIP12 (thyroid hormone receptor interactor 12)
- FXR1 (FMR1 autosomal homolog 1)
- PFN1 (profilin 1)
- ASPM (assembly factor for spindle microtubules)
- TMEM123 (transmembrane protein 123)
- GOLGA4 (golgin A4)
- TOP1 (DNA topoisomerase I)
- GCNT2 (glucosaminyl (N-acetyl) transferase 2 (I blood group))
- GNB1 (G protein subunit beta 1)
- BRD4 (bromodomain containing 4)
- KIF14 (kinesin family member 14)
- KMT2C (lysine methyltransferase 2C)
- CLTC (clathrin heavy chain)
- XPO1 (exportin 1)
- BRWD1 (bromodomain and WD repeat domain containing 1)
- FNIP1 (folliculin interacting protein 1)
- MIS18BP1 (MIS18 binding protein 1)
- ZFAND3 (zinc finger AN1-type containing 3)
- CKAP2 (cytoskeleton associated protein 2)
- RAPGEF6 (Rap guanine nucleotide exchange factor 6)
- RAI1 (retinoic acid induced 1)
